Gene set: AB-14-GQ48_0.1uM
Species: Homo sapiens
Database: Harmonizome dataset NIBR DRUG-seq U2OS MoA Box Gene Expression Profiles
Description: Dose=0.1uM, Nitroarginine, Nitric Oxide Synthase Inhibitors targeting NOS3 (Novartis, 440005)
Link: https://pubchem.ncbi.nlm.nih.gov/compound/440005
Set type: drug perturbation
Association: gene-drug perturbation associations by differential expression of gene following drug perturbation
Measurement: gene expression by RNA-seq

Increased expression (19):
- PPDPF (pancreatic progenitor cell differentiation and proliferation factor)
- SH3BP4 (SH3 domain binding protein 4)
- RPL28 (ribosomal protein L28)
- C19orf33 (chromosome 19 open reading frame 33)
- RPL18A (ribosomal protein L18a)
- RPL37A (ribosomal protein L37a)
- PHPT1 (phosphohistidine phosphatase 1)
- RPS18 (ribosomal protein S18)
- RPS16 (ribosomal protein S16)
- CRYAB (crystallin alpha B)
- NDUFA11 (NADH:ubiquinone oxidoreductase subunit A11)
- CCL4L2 (C-C motif chemokine ligand 4 like 2)
- RPLP1 (ribosomal protein lateral stalk subunit P1)
- RPS24 (ribosomal protein S24)
- AKR1B1 (aldo-keto reductase family 1 member B)
- RPLP2 (ribosomal protein lateral stalk subunit P2)
- S100A6 (S100 calcium binding protein A6)
- RPL35 (ribosomal protein L35)
- HSPB1 (heat shock protein family B (small) member 1)

Decreased expression (8):
DHRS2, HMGCS1, SRRM2, B4GALT3, ANAPC11, RAB4A, ZC3H11A, ADGRB2
